BACH2 KO MOUSE GSE30883 CREEDSID GENE 2701 UP
Mus musculus (genes given as human orthologs), ChEA3 benchmark signatures

Content: genes that go up after a single transcription factor is knocked out, knocked down or overexpressed (GEO study)

Genes (285):
ACTR3B, ADCY6, AFAP1, AGL, AHNAK, ANG, ANXA4, ANXA9, ARHGAP31, ARHGAP42, ARHGAP6, ARL5C, ATG4C, ATP13A5, ATP2B2, ATP2B4, ATXN1, BDH1, BICD1, BOK, CAMK1G, CAMK2B, CAMK4, CAPN1, CAPN5,
CAV2, CBLN1, CBR4, CD28, CD38, CDH17, CDHR2, CDKN2C, CHD3, CHST11, CLDN1, CLIC5, CMAHP, CNN2, COLEC12, CORO2B, CPE, CPEB2, CPM, CRAT, CRISP1, CST7, CTLA4, CTNND1, CUEDC1,
CYSLTR1, DCBLD2, DDX3Y, DENND3, DEPDC7, DIPK1A, DKK3, DKKL1, DNAJC15, DNAJC6, DNTT, DOCK5, DUSP5, EFCAB5, EGLN3, EID3, EIF1, ELOVL7, EMID1, ENAM, ENG, EPCAM, EPSTI1, ERRFI1, ETS2,
EYA2, F9, FAM13A, FAM169BP, FAM43A, FAT1, FBP1, FCGR3A, FECH, FGL2, FILIP1, FKBP5, FMNL3, FNBP1L, FNDC3B, FOXF2, FRMD4B, FSTL1, FUT4, FZD6, GABBR1, GADD45A, GALC, GASK1B, GBP4,
GCA, GCNT1, GCSAM, GDA, GFI1B, GIMAP3P, GIMAP4, GIMAP8, GLDC, GPR65, GRB7, GSTM4, GSTT2, HACD2, HGFAC, HIVEP3, HLX, HPSE, HS3ST2, HSPB8, ID2, IGF1, IL12RB1, IL27RA, IL5RA,
IL6ST, INPP1, INPP4B, INSL6, INTS10, IPMK, IRAK3, ITGA6, ITM2A, JADE2, KDM5D, KDM7A, KLF3, KLF8, KLHDC1, KLHDC2, LAIR1, LAT, LCP2, LDLRAD4, LDLRAP1, LHFPL1, LRP8, MAGED1, MALAT1,
MAN1C1, MANEA, MAP7, MCU, MGLL, MIR708, MMP14, MPZL2, MRTFB, MT1A, MT2A, MUC2, MYO7A, MZB1, NCAM2, NCKAP1, NCOR2, NDN, NID2, NOL4L, OAF, OPHN1, OSGIN1, PCBD1, PCTP,
PDE10A, PDE5A, PDE7B, PEAR1, PFN2, PGR, PHACTR4, PHF19, PHYH, PIR, PLA2G2F, PLAGL1, PLPP2, PLS3, PLSCR2, PLXND1, PMEPA1, PON3, PPIC, PRKAA2, PRKAG2, PRKAR2A, PRKCQ, PRM1, PRUNE2,
PSD3, PSTPIP2, PTGIR, PTPN5, QSOX1, RAB31, RAET1E, RAPH1, RARRES1, RASD1, RASSF4, RBM47, RBMS3, RBPMS, RENBP, RILPL1, RNF125, ROS1, RPL3L, RPS6KA2, RYR2, S1PR1, SCCPDH, SCEL, SDR39U1,
SEC24D, SEMA5A, SERPINB9, SERTAD4, SGIP1, SGK1, SKIL, SLAMF6, SLAMF7, SLC17A8, SLC37A1, SLC44A1, SLC6A13, SLC75A1, SLC7A7, SLC9A9, SLPI, SMOC1, SNTB1, SOX15, SSC5D, STUB1, SYDE1, SYNE1, TAP2,
TCAIM, TCP11L1, TENM4, TFPI, TGFB3, THBD, TIRAP, TLR4, TLR7, TM7SF3, TMEM100, TMEM132E, TMEM59L, TMEM86A, TMPRSS4, TPH1, TPM1, TRPC4, TRPC5OS, TSPAN15, TTPA, TUBA8, TUBB6, UBASH3A, UTY,
VKORC1, WDFY3, XBP1, ZBTB38, ZBTB8A, ZCCHC24, ZCCHC3, ZFAND4, ZFPM2, ZNF483
